Experiment: ELK1 KD HUMAN GSE34589 CREEDSID GENE 2865 UP
Species: Homo sapiens
Database: ChEA3 benchmark signatures
Content: genes that go up after a single transcription factor is knocked out, knocked down or overexpressed (GEO study)

Genes (245):
SNRPB2, RPS26, NSA2, ATP5MC3, ADAM9, MCCC2, OSBPL8, SLC2A12, DMXL1, RPL14, RPL19, RPL22L1, ECI2, FDFT1, HSPA4, MIPEP, RPS16, YWHAG, PSMB3, RPL30, CYB5A, TMEM14B, TIMM8B, SPON2, CHPT1,
PPCS, IMP4, ATP5F1B, RPL27, ABHD2, RPL32, RPL29, MYO6, RPL22, LRBA, MT-CO2, RAMAC, COX7C, HMGCS2, ELOC, MT-CO1, OLA1, ATP6V1F, RPLP2, YRDC, RBBP7, UGT2B17, RPS29, RAB18, CDC42SE1,
RPL12, ATP6V1A, TBPL1, PDHX, LACTB2, MT1X, HNRNPA3, KGD4, PLGRKT, SLC19A2, MT-ND3, RPLP1, RPS2, PARK7, NAP1L1, TOB1, EMC6, MLPH, UQCRH, EIF2S3, C1QBP, VPS25, SPCS1, ZCRB1, NDUFAB1,
MPHOSPH6, GNL3, MKNK2, NUP93, RPS28, UGT2B15, FTH1P5, TOMM5, PPA1, UAP1, RPL39, COX6A1, IGF2R, ZMPSTE24, ATP5MG, SCOC, RPS21, RTN4, VAMP7, RPL11, ISG15, RPS19, TMSB10, NPC1, RPL18AP3,
HILPDA, NACA, RLN1, EPS15, SGK3, PSMA6, STK39, RPL34, DAP3, CCNG1, ITGAV, COX5A, MT2A, RPS5, PPA2, TOMM6, NDUFB10, SNHG16, MRPL17, ACP3, NEAT1, RPS13, LPAR3, ZNF511, RPL7A,
RPS27, BBS4, FECH, PNMA1, RPS25, TFRC, RPS17, SC5D, RPL9, WASHC3, PRAC1, CAMLG, MAOA, MFSD1, NDUFB3, TXNDC17, CRNDE, BZW1, EIF3L, NAT1, UGDH, FAR2P2, HSPE1, GTF2E2, CHCHD1,
RPS8, TMEM167A, MAGEA12, TMEM41B, NDUFB4, LXN, SLIRP, RHOU, PRKAR2B, MRPS24, RPL36, HEBP2, UQCR11, GALNT7, CKS2, SIDT2, ARL6IP5, SYNGR2, FBL, RPL27A, RPL23A, UQCR10, RPL36A, ATOSA, TUBA1A,
RAMP1, CHMP2A, FAU, ENDOD1, NDUFV2, LYPLA1, CCNB1, DDC, RPS14P3, RPS6, NBPF11, RPL21, PTTG1, FNBP1L, PCLAF, HACD2, LSM6, ACAD8, MSMO1, RPS7, VTA1, RPSA, SLC25A5, FAM162A, CIAO2A,
FOLH1B, NHP2, NDUFB5, MRPS35, SNRPD2, H2AC19, SNRNP25, MT1HL1, GABARAP, SNRPD3, UBA52, RPL13A, RPS3, RPS12, RPL7, MPC2, UBE2N, ATP6V1G1, MYCBP2, RDH11, CRYM, EIF3H, COX7A2, GOT2, RPL36AL,
RHPN2, TMA7, EIF3K, CDC23, HES6, JPT1, CWC15, RASSF3, DPM1, UGT2B28, HMGCR, GAGE12I, NACA4P, RPS20, RPS27A, RLN2, MOB4, RPS3A, TOP1, MRPS23
